CRCGN011_HEPG2_24H:B04
Homo sapiens, Harmonizome dataset Carcinogenome Chemical Perturbation Carcinogenicity Signatures

DMSO perturbation at 24 h in HEPG2 (Carcinogenome)

Set type: small molecule perturbation
Association: gene-small molecule perturbation associations by differential expression of gene following small molecule perturbation
Measurement: gene expression by L1000 assay

Increased expression (38):
- CHMP6 (charged multivesicular body protein 6)
- CSK (C-terminal Src kinase)
- INPP4B (inositol polyphosphate-4-phosphatase type II B)
- CBR3 (carbonyl reductase 3)
- ADRB2 (adrenoceptor beta 2)
- NUDT9 (nudix hydrolase 9)
- ATP11B (ATPase phospholipid transporting 11B (putative))
- RAB11FIP2 (RAB11 family interacting protein 2)
- SNAP25 (synaptosome associated protein 25)
- SSBP2 (single stranded DNA binding protein 2)
- LOC122526780 (uncharacterized LOC122526780)
- KHDC4 (KH domain containing 4, pre-mRNA splicing factor)
- GNAI1 (G protein subunit alpha i1)
- POLR2K (RNA polymerase II, I and III subunit K)
- IKBKE (inhibitor of nuclear factor kappa B kinase subunit epsilon)
- NFATC4 (nuclear factor of activated T cells 4)
- JADE2 (jade family PHD finger 2)
- FASTKD5 (FASTK mitochondrial RNA regulator 5)
- EZH2 (enhancer of zeste 2 polycomb repressive complex 2 subunit)
- GPATCH8 (G-patch domain containing 8)
- CEP57 (centrosomal protein 57)
- IKZF1 (IKAROS family zinc finger 1)
- HMOX1 (heme oxygenase 1)
- PLS1 (plastin 1)
- MAGEA10 (MAGE family member A10)
- ELF2 (E74 like ETS transcription factor 2)
- CYCS (cytochrome c, somatic)
- AUH (AU RNA binding methylglutaconyl-CoA hydratase)
- YRDC (yrdC N6-threonylcarbamoyltransferase domain containing)
- ZDHHC24 (zDHHC palmitoyltransferase 24)
- PCCB (propionyl-CoA carboxylase subunit beta)
- HMGA2 (high mobility group AT-hook 2)
- TBC1D13 (TBC1 domain family member 13)
- DPYD (dihydropyrimidine dehydrogenase)
- TYRP1 (tyrosinase related protein 1)
- OCA2 (OCA2 melanosomal transmembrane protein)
- LY75-CD302 (LY75-CD302 readthrough)
- N4BP2L1 (NEDD4 binding protein 2 like 1)

Decreased expression (18):
- UGDH (UDP-glucose 6-dehydrogenase)
- CDKN1B (cyclin dependent kinase inhibitor 1B)
- ST6GALNAC2 (ST6 N-acetylgalactosaminide alpha-2,6-sialyltransferase 2)
- ADI1 (acireductone dioxygenase 1)
- GRWD1 (glutamate rich WD repeat containing 1)
- MAPK13 (mitogen-activated protein kinase 13)
- TLCD3A (TLC domain containing 3A)
- YME1L1 (YME1 like 1 ATPase)
- CD58 (CD58 molecule)
- GNA11 (G protein subunit alpha 11)
- HMG20B (high mobility group 20B)
- PCNA (proliferating cell nuclear antigen)
- NRIP1 (nuclear receptor interacting protein 1)
- RNF167 (ring finger protein 167)
- SLC7A5 (solute carrier family 7 member 5)
- LSM5 (LSM5 homolog, U6 small nuclear RNA and mRNA degradation associated)
- MNT (MAX network transcriptional repressor)
- UBE2L6 (ubiquitin conjugating enzyme E2 L6)
